Organism: Homo sapiens
Source: Harmonizome dataset LINCS L1000 CMAP Chemical Perturbation Consensus Signatures
Set type: small molecule perturbation
Association: gene-small molecule associations by differential expression of gene following small molecule perturbation
Measurement: gene expression by L1000 assay

Increased expression (206):
MBTPS1, TNFAIP1, POGK, ASB9, PHACTR2, SLC29A1, SART3, PRPS1, RASA1, MXRA8, CHST3, MAP1B, CHMP3, LMO1, UTP18, SYNCRIP, FHOD1, LRRC2, PLOD2, USP7, STX2, BACE2, GFPT2, MBIP, SSBP2,
MPRIP, MAP3K4, PAPPA, ZFP69B, MSL3, KDELR3, MLH1, PIP4K2B, DEK, DOCK1, RAB1B, UBA2, PPFIA1, PAFAH1B1, FEZ2, EIF2B1, RAN, NHERF2, PCDHA9, TAF7L, PTPN11, PRRC2C, SMARCA1, HIF1A, OLFML3,
ITGAV, ATP13A3, TPR, GRHPR, GRB14, HNRNPDL, COL2A1, PTPRA, DVL3, NHLRC2, BMP8A, GRWD1, GSE1, PAX9, PMP22, ZNF302, SCAMP3, TIMP4, IBSP, BCLAF1, SCARB2, NIN, JUNB, GOSR1, TRA2B,
SNHG14, ERBB2, SEPTIN7, DST, DNASE2B, ASB1, GTF3C2, UBE3B, ELOA, DKC1, DTX3, LRAT, BMP1, BUB3, INTS12, PRMT8, MYO7A, PPM1E, GNG4, FZD7, ZDHHC17, ALDH6A1, PLIN4, ARMCX2, PDS5A,
VOPP1, OXSR1, SLC22A3, ITSN1, FUS, INTS3, NPTX1, SUPT16H, KRTAP1-1, MACF1, GGCX, NAGLU, LAMB1, HOOK2, CHST11, CLCC1, AFAP1, ANKH, TM4SF1, NES, LSG1, ZEB1, ARMCX6, SERBP1, ZC4H2,
CCNT2, FERMT2, NEUROD1, PMF1, NUCLEOLIN, KLF3-AS1, TCEAL9, ITPKB, ODAM, H2BC17, SLC25A24, UBR7, HMG20A, PHF3, CLCNKB, GALNT10, DDX19A, HMGN5, CLSTN2, TRDMT1, BEX3, NEMF, TSPYL4, FLVCR2, HADHB,
CTDSP2, MINAR1, MCFD2, STAG1, UFC1, KIAA0586, LSM14B, EN1, CTPS1, METTL13, NOVA1, PJA1, INSM1, DCLRE1B, EEIG1, GLYR1, TRMT5, KPTN, UNC13B, GBE1, YME1L1, NACA2, TEX261, CCN2, SOCS5,
CDC123, KCTD5, HTN3, UAP1, UBAP2L, UFSP2, RPLP0, ADAM12, IMMT, MMP16, PRKD3, LASP1, IL6ST, SCMH1, LUC7L2, CASD1, SH2B3, APLNR, HNRNPD, PLXNA3, MEPE, CACNA2D1, CCNI, PCNX4, DHX29,
EIF2B5, MYEF2, BHLHE40, FOXD1, CD34, GRAMD1B

Decreased expression (201):
ASMTL, SAP18, INPP5D, FRY, GPER1, SPDEF, PTGS1, HERC6, SLC6A12, CSNK2A2, PRSS23, P2RX1, TMEM40, CEP57, SLC2A9, ASRGL1, GATA2, POLR1D, GATA3, SEMA3F, IFIT3, TSGA10, RSAD2, SYBU, IZUMO4,
EMX2, ST6GALNAC2, CDH3, IFI27, CASP1, CYP2J2, GM2A, MIPEP, GNLY, SMARCD2, FKBP1B, SCN10A, BBOX1, SPON1, PGAP4, KLK8, SCGB2A1, SIL1, TMEM183A, FCER1A, RARRES2, DNAAF1, GMPR, PRRG4, MOB3B,
C21orf91, LIN7B, PLAAT4, DAPP1, CIAPIN1, SLC17A3, CLDN3, RUNDC3B, HLA-A, BAMBI, RPL38, TMEM176B, WBP4, RIPK4, C2CD2, CD19, CILP, ABHD11, NUP133, HEY1, AP3B2, SOS1, SPON2, GTF3A, FBXO2,
FTCD, PAX8, TSNAXIP1, EGFL6, RASSF7, ZNF629, BTG3, TRAPPC9, MFF, MYCL, PCTP, INCENP, PMAIP1, RTP4, TMEM176A, PLSCR1, GUCY1A1, TRPC6, MX1, C3, SAMHD1, ADRB2, ZNF124, RORA, SPEF1,
NCR2, RNF43, SAT1, GATM, AOX1, PRR34, GPR157, UBOX5, CBR3, PSG2, SPINT1, PAX2, MME, IFT88, EPB41, PLLP, TRIM66, HLA-DOB, SP4, STK17B, PNOC, SPN, RGS9, NDUFA7, PTENP1,
HDAC6, FMO2, TEX264, ZCWPW1, HPS1, CBFA2T3, METTL2B, TTC12, CRTAC1, SDC1, RBM38, CD8A, SLC66A2, CORIN, ZBTB44, AASDHPPT, STIMATE, PRRG2, GTF2F2, CCP110, SPAM1, BOLA1, SOX17, XRCC3, RPL36,
MICU2, TNFSF14, OASL, HERC5, TBC1D9B, SLC38A2, CASQ2, KIR3DL3, NUDT2, SYK, HPN, SLC24A3, PRPH, GBA3, SPAG4, PLGRKT, CALML4, MTF2, FAM90A1, USP20, UBE4A, EXPH5, P2RX5, CKAP2, DNAH7,
ZNF337, ADGRF1, ATP5F1D, WIPI1, RLN2, TEKT2, GDF15, SNRK, MTFR1, RNF115, ZNF264, LYN, CLUHP3, PTGS2, SRI, PSPC1, HTR3A, TM7SF3, KCNE4, GPX1, ZNF34, ARHGDIG, CD101, REC8, STRN,
DSTYK

Set: BRD-K54861624
